Set: Norethindrone-125 uM in DMSO-Rat-Primary rat hepatocytes-0.67d
Species: Rattus norvegicus
Database: Enrichr library DrugMatrix
Set type: genes differentially expressed in rat or human cells and tissues after a compound
Resource: https://ntp.niehs.nih.gov/drugmatrix/

Up-regulated or higher (303):
Ahcy Dgat2 Cops4 Mrpl15 RGD1565157 Dhdds Ppp2ca Nop58 Psme3 Npm1 Cnn3 Cdo1 Jtb Glrx3 Pmvk Rps20 Clpx Suclg1 Gpat4 Rpl39 Ubqln1 Rab5if Smim14 Ppp1cb Rps7-ps20
Hspb8 Mgat4b Use1 Rnasek Atp6ap2 Tfam Enc1 Dnajb9 A2m Pmm2 Ece1 Adh1c Acsl3 Tpp1 Itgb1 Mrpl11 Pitpnb Vmp1 Fbxo7 Ssr2 Vdac2 Fam111a Bud23 Rmnd5a Casp7
Cacybp Zc3h15-ps3 Rab6a Wsb2 Gnai3 Zfp598 Eif4e2 Rpl12 Stk10 Smad5 Anpep Rtcb Nr1h3 Rab11fip5 Cops6 Rnf7 Eif2d Timm10 Rrp1 Ybx3 Cdh17 Ndufa5 Nme2 Tmem150a Stbd1
Hip1r Atp6v0b Rnh1 Lars1 Rpl32 Clta Pgk1 Txndc12 Dnase2b Eif2s2 Ptpn11 Kars1 Spcs3 Gabarap Eef1b2 Tbca Adora3 Smpd1 Ran Hadhb Rpl21 Gdi2 Snx5 Uap1l1 Lgals3
Rpl29 Pck2 Cisd1 Odc1 Arl8b Apoa5 Rps15 Wars1 Manf Cmbl Nxt1 Tat Popdc2 Secisbp2l Mogs Chchd6 Cops2 Stmn1 Psma5 Eif3h Dnajc3 Hspe1 Rhoa Npc2 P4hb
Ldha Rcl1 Dctn5 Marchf6 Vegfa Rnase4 Zfp36l2 Eif2s1 Rpsa Timm13 Htra1 Atic Rps6 Hspa5 Akr1b15 Ciao2b Ube2j1 Pabir1 Nomo1 Alkbh3 Chordc1 Babam2 Hmgcr Alb Erlin1
Ctsl Fkbp1a Bckdhb Nop53 Acox1 Srm Grhpr Fads3 Gstp1 Snx2 Pfdn5 Pfdn1 Ergic1 Gars1 Exosc5 Mrto4 Anp32e Atp5f1d Cth Ccdc47 Grn Mgat3 Abhd2 Pelo Slc3a2
Depp1 Rpl23 Rps17 Sert1 Btf3 Litaf Ube2g2 Psph Tmem147 Fasn Acsl4 Gck Dph3 Tfrc Gpnmb Hbs1l Serp1 Rbm3 Phb2 Herpud1 Dohh Apoa2 Uso1 Anxa5 Anxa2
Rbm10 Kcna2 Iars1 Tgm2 Capn15 Asns Gtpbp2 Lamp1 Comt Cycs Hspa8 Chmp5 Commd8 Nlgn2 Echs1 Sorbs1 Ivns1abp Minpp1 Bri3 Emc3 Lamtor1 Lcn2 Mrpl30 Brk1 Naxd
Casp4 Atp6v1f Wdr12 Selenow HIAT1 Esd Mgmt Nsun2 Mrps35 Fastkd2 Mrps18a Tmem256 Ibsp Rexo2 Abcc2 Tmed2 Sars1 Glmp Smim7 Sdf2l1 Psmd9 Cept1 Gnpnat1 Pnpla2 Nupr1
Gspt1 Plbd2 Stat3 Pdcd2 Sdcbp Acy1 Tmem41a Cmss1 Commd9 Rbis Pitrm1 Mrpl9 Pacc1 Atp5po Cyp1a1 Ipo7 Pold4 Ctsf Ubl4a Acly Scamp4 Cnppd1 Xpo1 Churc1 Zranb2
Tsku Rad23b Akr1c14 C1qbp Cdk11bl1 Ddx27 Ninj1 Adsl Zdhhc16 Bag1 Ppcs Cebpd Prelid1 Pef1 Ccng1 Sdf4 Mrpl53 Dnlz Commd6 Plrg1 Banf1 Rpl10a Fth1 Yars1 Nsa2
Atp5mc1 Hp Plpp5

Down-regulated or lower (297):
Sod1, Tm4sf4, Ca3, Psmd3, Gnb1, Cryab, Psma4, Adi1, Epcam, Mpnd, Sod2, Pdlim5, Pdlim1, Slc16a3, Fabp7, Pgap6, Armc10, Gstm1, Gsta3, C13h1orf115, Mrfap1, Rnls, Nit1, Xylb, Swi5, Copb2,
Xpo7, Atp5mc3, Rhoc, Ppp2cb, Immt, Plat, Gsta2, Clu, Acadl, Tmem205, Ptgr1, Ndufaf8, Sox4, Nsdhl, Cpne3, Gda, Prdx1, Hao2, Ube2r2, S100a16, Rraga, Cxcl1, Ccn2, Net1, Cyp2e1,
Apoc1, Gbe1, Psme1, Mfge8, Cxcl11, Cyp2c22, UGT1A6, Pnrc1, Cd63, Enpep, Vtn, Apoa1, Ttyh3, Pyroxd2, F10, Nap1l4, Slc31a2, Dio3, Cfl1, Prdx2, Mkln1, Cyp51, Serpina3c, Creg1, Hprt1,
Pdia3, Cops9, Nrep, Sft2d1, Pcbp1, Cdc42, Ddx6, Map2k5, Nedd4, Bsg, Msrb1, Hmox1, Rbp1, Mrpl17, Dhrs1, Mif, Pttg1ip, Dot1l, Ebpl, Fam162a, Rhog, Pts, Serpinb9, Dnpep, Slc39a4,
Fabp1, Tes, Tagln, Atosb, Rbbp7, Lmbrd1, Cav1, Sqor, Ugp2, Cpb2, Trap1, Hnrnpa1, Urod, Apoe, Osgin1, C1s, Slc22a1, Lurap1l, Arhgap8, Asgr1, Skap2, Gypc, Gc, Ldhd, Raly,
Palm2akap2, Degs1, Rps11, Apcs, Usp5, Tmem50a, Alcam, Zfp36l1, Ilk, Akr7a3, Polr1h, Gldc, Tjp2, Tram1, Ndufa3, Bzw1, Ints13, Psme2, Mfn1, Bcap31, Usp14, Urah, Tagln2, Slc22a18, Kansl2,
Tspan3, Serpina3n, Psmb10, Calm3, Cnp, Proc, Pck1, Klf6, Pgam1, Lcat, Rps3a, Tln1, Atp5mc2, Pdia5, Sh3bgr, Furin, Tnfrsf12a, Cxcl9, Stap2, RGD1564906, Spp2, Pgrmc1, C9, Hmgn3, Rps10,
Cr1l, Trim28, Sf3b2, Stmp1, Ldhal1, Bmp1, Selenbp1, Cyp26b1, Dynll1, Hmgn1, Ttn, Sult1a1, Etf1, Havcr1, Gstt3, Nedd8, Myadm, C4bpa, Atp5f1a, Atp5pb, Pecr, Gpx2, Srrm2, Cavin3, Pkdcc,
Psma1, Vps29, Tmem176a, Cdh1, Timm8a1, Sub1, Sult1e1, Phlda3, Cyp3a18, Nme3, Lsr, Selenop, Rnf128, Adss2, Psmb9, Map3k12, Psmd4, Calm2, Tpt1, Cxcl16, Cideb, Rras, Irf1, Nipsnap3a, Adm,
Nipsnap1, Pnp, Mal2, Ubl3, Mrpl28, Flna, C2, Tuba1b, Marcksl1, Plcg1, Coa5, Rps8, Znrf1, LOC120101643, Tsc22d2, Rarres2, RGD1561181, Cd1d1, Cd302, Gclm, Ttc13, Mrpl42, Cdv3l1, Psmb3, Ppfibp1,
Mtarc2, Mgst1, Serpina10, Rpl6, Aldh3a2, Reln, Avpr1a, Itm2c, Vps9d1, Ephx1, Adtrp, Cbr4, Ube2z, Sparc, Csrp1, Enpp3, Cyp2c6, Sptbn1, Psma2, Ugt2b15, Ccl2, Wdr1, Trak2, Psma6, Itih3,
Cyp1a2, HSD3B, Tgif1, Gadd45a, Hnrnpm, Acta2, C4bpb, Dusp3, Nfe2l2, Tpm4, Khk, Pigr, Mpc1, Agrn, Psmd6, LOC685548, Col18a1, Ube2l6, LOC100910973, Sec11a, Manba
